# LEFTY1

Organism: Homo sapiens
Source: Harmonizome dataset CM4AI KOLF21J CRISPRi Gene Perturbation Atlas
Set type: gene perturbation
Association: gene-gene perturbation associations by differential expression of gene A following perturbation of gene B
Measurement: gene expression by RNA-seq

left-right determination factor 1. This gene encodes a member of the TGF-beta family of proteins. A similar secreted protein in mouse plays a role in left-right asymmetry determination of organ systems during development. Alternative processing of this protein can yield three different products. This gene is closely linked to both a related family member and a related pseudogene. [provided by RefSeq, Jul 2008] (NCBI Entrez Gene Database, 10637)

Increased expression (228):
RNF17, TM4SF4, DEGS2, SLC25A45, FREM2, SKOR2, DMRTC1B, CEP295NL, FCRL5, MYOM3, TM4SF5, PDYN, GLUD2, CST11, NAPSA, ARID3C, SLC6A4, COLEC10, TOR4A, RXFP1, NXPH3, ZEB2, SLC39A5, C11orf87, MCMBP,
EPHB3, TRIB3, SSH2, RBP4, PSD2, TMEM52B, MNX1, CLEC2A, GAD1, CFAP54, ABCA4, POSTN, ZNF556, GLRA3, C1GALT1C1L, HBB, TBATA, BMP3, HORMAD1, LGALS4, IRX6, CATSPERH, TMPRSS7, PAPOLB, OR1C1,
BDKRB2, RAB36, LY6H, GATA3, OR7D2, ZG16B, LMNTD1, TMIGD1, MGAT4D, CIMIP2C, SPEGNB, NFILZ, H2BC3, RNF227, MSANTD5, LOC112694756, DDC, MCHR1, DYNAP, NPIPB8, LIX1, ESM1, TRIM60, OASL, RLBP1,
ELAVL4, TAS2R3, GPR6, TSSK4, CBLN3, HOXC6, TLR7, GDF7, IL1RN, PTH, RGS21, MS4A13, S100G, MYOC, MIA, TPTE, SIX2, POU2AF1, FAM177B, CLEC4C, CLEC4G, ALDH3B2, WNT7A, VWA7, IL13,
LRRK2, AADAC, KLK3, SLC6A17, CALHM1, ADAM2, EREG, SOWAHA, APLNR, MRLN, MT2A, EHF, AQP4, CXCR6, PKHD1L1, ERICH6B, KLK2, SPATA9, CAPSL, SLC35F2, POU4F1, OPTC, LAMB3, SFTA2, DRC1,
ZNF831, GOLGA8N, GSDMA, ORM2, CLEC1B, MYH7B, CHRNA2, SLCO2B1, IL9R, RIPPLY2, TPPP3, B4GALNT1, PRH2, CTSW, CISH, LHX2, PHACTR3, AQP1, TAS2R43, NACA2, DHPS, CABP7, ASAH2, NUTM2D, LST1,
VCAM1, HHIPL1, FBXO39, CD226, EXOSC8, NDUFA13, MYOZ2, IL17REL, OR4M2, BDH1, OR51I2, DDX51, ERMN, POTEJ, RPL39L, BSN, ZNF555, PEX12, CALY, SPX, SLA2, RASL10B, MRPL54, PRIM2, CPLX1,
PANO1, BTBD10, SLC39A14, PDE2A, ZDHHC9, ECM2, EFCAB7, MOV10, SLC3A2, DERL1, ECD, HDHD2, KCNMA1, ARHGEF25, CENPX, MAP3K3, CCDC102B, ATP1B3, SLC19A3, MYADML2, IL32, SCMH1, PTGER2, SYT15B, CDH11,
ZNF76, HEXD, TTC32, ZNF180, MLXIP, FNDC5, HSPA8, FBXO38, CHTOP, PCNX2, TMEM69, YWHAQ, CARMIL2, ARHGEF7, NDUFB10, SEC16A, RPS10, RENBP, CNMD, FPGT, ZNF665, ZNF394, HEY2, PRSS12, STX8,
CERS3, CACNA1E, MRPL44

Decreased expression (89):
TEX46, GLIS2, CHL1, KYNU, IDUA, SLC37A2, MYL7, C1orf146, RASGRF1, RHOV, RDH13, ISLR2, ASCL3, POLM, NOL12, ARSI, TNFAIP3, MSC, H2BC21, FKBPL, MYH6, HEY1, FMO2, SLC2A9, PRH1-TAS2R14,
SLC22A8, CNGA4, AMBP, OR2A25, ADGRE2, PLIN4, ATG9B, NDFIP1, LCP1, S100A14, SPATA12, TDRD10, TRAIP, GLRB, LGALS14, PCDHGA3, ZCCHC18, EGR2, RSPH10B2, TUBA8, MDGA1, TM4SF19, CAV2, ARMCX6, GOLGA8M,
NLRP14, ESYT2, FARP1, TSLIG3C, TTC23L, KDM5B, SCRN1, TRIM68, MLLT11, ANK3, RPAIN, KIF7, COA5, CHRNA7, RIPK4, DDR2, TCEA2, XPNPEP3, BRD8, HP1BP3, PRSS3, NRG4, ECE1, CTDP1, LOC728743,
TAGLN3, CATSPERQ, GNPDA2, TNK1, AIF1L, CLPSL2, NOX4, CNST, NOLC1, TEX264, BTBD17, TNFRSF8, ANKRD13C, TRIAP1
